# BRD-K72278003

Organism: Homo sapiens
Source: Harmonizome dataset LINCS L1000 CMAP Chemical Perturbation Consensus Signatures
Set type: small molecule perturbation
Association: gene-small molecule associations by differential expression of gene following small molecule perturbation
Measurement: gene expression by L1000 assay

Increased expression (203):
PIP4K2A, PIK3CD, SLCO4C1, ARMH3, IFT27, UBR4, CNOT2, CPA3, S100B, NIBAN1, TRPM3, PIGG, SAXO6, VPS11, TNC, THBD, GLA, LRP8, MTCL1, STK39, DRC9, SRGAP3, CELF2, PPM1H, EPHA7,
BCL2, ZZEF1, ARHGAP15, EXOSC10, ENTREP3, FMO4, TTC19, FOXO3, PMP22, GPD1L, ZFC3H1, DNMBP, EIF4G3, CSF2RB, LUZP2, ADAMTS9, COX15, NXPE3, SERPINB4, CYFIP2, TTLL5, LITAF, MARK1, EPS15L1, IL12RB2,
PDZD8, ACKR1, ANKRD11, GALNS, MT4, CNOT1, TRIM8, ADGRF5, FLT3, HECTD4, BEX3, KLF1, LETM1, ACACA, IL1RAPL1, HPS1, IL1B, RERE, SNX1, C11orf21, ARHGAP19, DNAJC16, BAMBI, DYNLL1, UBB,
LDAF1, KDM4C, HSPA1L, SLCO2A1, CHST11, PARK7, PITPNC1, NGFR, P2RY14, CLCN6, NOS2, CORO2B, PARP4, TFPI, INTS9, SORBS1, FMO1, MKNK2, MAN2B2, ZNF154, TLE1, PI15, SALL1, CCNJL, TBL1X,
SAT1, CD244, SPEN, ZNF609, DCAF1, SELP, ST3GAL5, ANKS1A, NPC1, ZBTB16, PLCE1, ANK2, HDC, KLHL21, FADS1, MCOLN3, CASP9, IL2RB, LAMC1, FAM193A, GEMIN7, NDNF, DVL2, STXBP2, GNS,
HYDIN, CCND3, ABCC5, SLC46A3, ZNF385D, CARD8, USP24, NKG7, XYLT2, ADGRE5, TMCC2, EFEMP2, PDE6B, SORD, FZD2, PIK3IP1, NOP14, VAV1, JUN, TULP3, SLC25A37, FBXL14, SNTB2, PCDH9, PIK3C3,
WIPI1, TRRAP, ATXN2, PDZK1IP1, SOD1, CHD1L, ABCB1, ZBTB5, C2CD2, BIN2, AQR, TTC13, CCDC25, IL24, MX1, ZCWPW1, SPOCK2, SHOX2, FBN2, NAA40, TRANK1, ATF3, WWC3, CTBP2, GOLGA1,
MLEC, TGFA, KIF16B, GOLPH3L, LRRC23, GRB10, PSEN2, TOB2, CDH3, RHOQ, IL7R, KCNJ15, DEFB4A, LDHB, SLC24A1, ECHDC2, NUP107, VWA5A, PROS1, STAC, KEL, CDH22, NDRG3, FABP3, TSC1,
KCNA5, RAB36, PIGR

Decreased expression (236):
HSP90B2P, ITGB5, STK25, CBR1, TMPRSS4, VAV2, MTERF4, CAMKV, ETNPPL, OLR1, STX1A, CRIP2, TM4SF5, FMR1, COL10A1, MGAT1, BGN, HSD17B1, TFAP2A, SNED1, CYP3A5, SCN3B, RNF7, MMP11, RAB2A,
KLK10, AKAP1, COX7A1, HSD17B2, NUP62, MYCNOS, COMP, ACTL6A, MGMT, E2F1, CAMK4, RNH1, ADAM15, NDST3, PDE2A, CDH13, PAQR4, MTDH, ETS2, CAPZA2, TLK1, DLGAP2, ENG, CACNG3, FEZF2,
TFF2, SLC25A22, GABRA5, F5, TOP6BL, ATP2B2, NDUFA5, CEL, CCL7, THBS1, COL8A1, SYMPK, CCK, NXPH3, ACTA2, KLK11, ZXDB, TELO2, MTSS1, TMEM168, RAP1A, PIK3R2, C8G, ILKAP, UBTF,
SPTBN2, AQP5, THAP4, EHMT1, PRELID3B, MEX3D, GRK2, SDHC, PAX7, NDUFA10, RGCC, ATP5PB, PIN1P1, UBE2W, LMO3, PDYN, RCC1, RNF139, GNG4, ADAP1, RHOD, BSN, COL11A1, COPS5, DKKL1,
MYCN, HTR3B, RNF121, CAMK2A, C8B, AGXT, NRGN, CTSD, SLC38A4, ONECUT1, DCAF15, RAB11B, FRMPD4, PPP1CA, CTAGE9, DUSP21, BET1L, USP1, KCNN4, ATRNL1, TAF7L, GTF2H4, ESRRA, VPS4B, LRRC75B,
KRTAP5-9, F2, SS18L1, RIMBP2, SUN1, MTX2, NBEAL2, GJB3, SERPINB5, ANTKMT, VPS72, DUSP11, RAB17, ABCA4, NTSR2, ENC1, ITGB6, CBX8, FUS, PACS1, PDGFB, ERH, TBX1, TMEM70, EDC3,
MAPKAP1, TCAF1, PSMC6, TMEM106B, WDR82, EPHB6, FASTKD2, MRPL19, CBLC, ZNF195, DYRK1B, FPGS, STUM, GPC1, PLXNB1, PRKCE, MAPT, GABRA4, DUSP9, ACTL6B, PDE6H, PITX1, IL12A, AKAP11, HPS5,
JPH2, FASTKD1, HTR2A, PIDD1, RGS14, SF3B4, CYP2D7, SSTR4, FBXO38, LRRC31, LIG1, OCM2, TMEM259, KALRN, MED4, ABT1, AMBP, ENY2, MN1, INHBA, SPMAP2, ATAT1, MACROD1, KRT23, MDFI,
RAD23B, SMR3A, METRN, OVOL2, TMEM11, AFDN-DT, PTK7, ATG4B, SBNO2, DOC2A, PCNA, PPP1R14B, DDN, EIF4E2, SH3TC1, IKBKG, SULF1, CRYBA2, TACR3, KIFC1, C1orf159, GFI1, PLEKHH3, GMNN, MBD2,
ANO1, ASGR1, PPP1R3A, APCS, WT1-AS, PDLIM3, RFPL1S, SAR1B, CCNL2, PRSS21, MAT1A
